# CPC018 HT29 6H-ici-199,441 hydrochloride-10.0

Organism: Homo sapiens
Source: Enrichr library LINCS L1000 Chem Pert
Set type: genes differentially expressed after treatment with a drug or compound
Resource: https://clue.io/

Up-regulated or higher (18):
- BET1 (Bet1 golgi vesicular membrane trafficking protein)
- NRTN (neurturin)
- ABL1 (ABL proto-oncogene 1, non-receptor tyrosine kinase)
- AAK1 (AP2 associated kinase 1)
- UBR7 (ubiquitin protein ligase E3 component n-recognin 7)
- NRSN2 (neurensin 2)
- CR2 (complement C3d receptor 2)
- BATF (basic leucine zipper ATF-like transcription factor)
- NOTCH1 (notch receptor 1)
- DSG2 (desmoglein 2)
- NAXD (NAD(P)HX dehydratase)
- CBFA2T2 (CBFA2/RUNX1 partner transcriptional co-repressor 2)
- CA12 (carbonic anhydrase 12)
- CLPX (caseinolytic mitochondrial matrix peptidase chaperone subunit X)
- DLGAP4 (DLG associated protein 4)
- CACYBP (calcyclin binding protein)
- ARHGAP28 (Rho GTPase activating protein 28)
- DENR (density regulated re-initiation and release factor)

Down-regulated or lower (9):
- APMAP (adipocyte plasma membrane associated protein)
- ENPP1 (ectonucleotide pyrophosphatase/phosphodiesterase 1)
- HLA-DRA (major histocompatibility complex, class II, DR alpha)
- ANXA11 (annexin A11)
- AKR1B1 (aldo-keto reductase family 1 member B)
- CDC14B (cell division cycle 14B)
- DPF2 (double PHD fingers 2)
- AURKA (aurora kinase A)
- ITGA2B (integrin subunit alpha 2b)
